# levodopa rattus norvegicus gpl4135 gse43375 chdir

Organism: Rattus norvegicus
Source: Enrichr library Drug Perturbations from GEO 2014
Set type: genes differentially expressed after treatment with a drug or compound
Resource: http://www.ncbi.nlm.nih.gov/geo/

Up-regulated or higher (153):
1700001J11RIK 2310001K24RIK 2310030G06RIK 2310040C09RIK 4930458D05RIK 4930542D17RIK 4932441J04RIK 5830405N20RIK Abcb4 Acaa2 Acadsb Acsm1 Adamtsl3 Adgrl3 Ak5 Akap11 Akt2 Aldh3b2 Apeh Appl2 Arcn1 Arf3 Atp8b4 Atpaf1 Axin1
C1d C5ORF58 Camk2n1 Camkk2 Ccn2 Cd164 CG4069 Cgn Chgb Chmp2a Clhc1 Cnot1 Col5a2 Comt Crhr1 D12ERTD551E Ddx55 Dhx58 Dio3 Dlgap4 C20ORF194 Dph6 Dynlrb1 E130317F20RIK Egln1
Fabp9 Fam181a Farp2 FKPB Gapdh Garin5a Gja1 Gldc Glod4 Gmds Gmip GOLGA8B Gpr183 Hs3st4 Igfbp4 Igfbp6 Igfn1 Inhba Itga2b Jarid2 Kars1 Kcnn2 Kdm5d Kif2a Klf11
Knstrn LOC286126 LOC665506 LOC723805 LP_0946 Lyzl4 Mnx1 Morf4l1 AGAS Ndrg3 Ndufc1 Ngfr Nipal2 Nkx2-2 Nphp1 Nphs1 Nsdhl OLFR1349 OLFR1471 Orc5 OS10G0344000 Oxr1 Pax8 Pdcd2l Pick1
Pigg Pik3ca Pikfyve Plekhb2 Polr2b Postn Prom2 Psme1 Ptch1 Rad54b Rmdn1 Rnf11 Rnf141 Sap30bp Sdhaf2 Sec22a Septin6 SEPT7P2 Serf2 SGBU Snx17 Snx20 Spaca3 Spint2 Srsf10
SSL1 Stard7 STY3404 Tamalin Tars3 Tbca Tgds C1ORF38 C9ORF5 Tmem54 Tnni2 Tnnt1 Trim36 Tspan1 Tubgcp5 Tulp3 Ubac2 Usf1 Vcp Vdac3 Wdr6 Wdr77 YBR242W Yeats4 Ypel3
Zcchc12 Zdhhc6 Zfp292

Down-regulated or lower (117):
Syt2 PTTG2 WDR57 Cdh23 Lgi3 Zfp706 Hk1 Mybl2 C030013D06RIK Pms1 OLFR822 Pmaip1 Zfp444 Khdrbs3 Vcam1 Mn1 DPIA Grk2 Cldn4 Hrg Hdac1 Larp4b Rad18 Rbl2 GM6583
Cux2 TNRC15 Psmb8 Cenpl Cartpt Ovol1 C10h5orf15 1700024P04RIK OS11G0169400 Cops7b Cntrob Usp25 OS01G0929100 Tia1 Apold1 Krt80 C13ORF27 Dhcr24 Srebf2 Kif27 Tmem131 Nr2f2 C2ORF18 Scrib Vav1
Dgkb Dmpk Aebp1 C9ORF57 Mrc1 Zfp148 Dda1 Cpeb2 1600002K03RIK Wdr91 Klf1 Ndrg1 FAM149B Got2 Tmem140 Pcdhb16 Supt5h C85143 Etv5 Gnl3 Bin3 C1h6orf120 Trpc4 Spag11b Slc25a40
Plekhf1 Rpl17 Eif3i Rcn2 Nr3c1 Cacna1h Fnbp1l Uts2r Fam162a Mocs1 LOC152217 Cenpn Ythdc1 ZNF835 C3ORF21 Kit Strn4 Malt1 Rims2 Dnajc15 Zscan18 Xrcc2 Kri1 Fam89a Dnajb8
Col4a6 Grap Preb Ogt Brca1 Gpx3 Zp3 Tmub1 Setmar 4930518P08RIK Bscl2 Timmdc1 Rpl34 OLFR151 CG2663 VLC Sdr16c5

Study: GSE43375
